Organism: Homo sapiens
Source: Harmonizome dataset CM4AI KOLF21J CRISPRi Gene Perturbation Atlas
Set type: gene perturbation
Association: gene-gene perturbation associations by differential expression of gene A following perturbation of gene B
Measurement: gene expression by RNA-seq

Increased expression (300):
BTNL8, CCDC157, REN, KLK13, CCDC81, MOGAT1, OR1F1, PDGFRA, TMEM204, PRDM6, FLI1, CSRP1, ATXN1, GPR18, OXSM, CPT1B, EGFL8, BTN1A1, C1orf53, HTR1A, BRDT, STK31, CDH26, ZNF829, H4C13,
SLC7A14, LRP2, DRC10, CHCT1, CCDC83, GSDMA, PELI3, CBARP, SGMS2, SAPCD2, GNA14, IL17RE, TNMD, CYSRT1, KCNMB1, CIITA, VDR, TREML1, SPDEF, KRTAP13-4, NRG2, TNC, MEI1, VSTM2A, TTLL9,
TINCR, KCNJ8, ZNF184, PHYHIPL, KLHL28, DLL4, ADAT3, HIPK4, VSX1, CORO6, ETV2, ITIH2, DLX4, FABP12, MGARP, C16orf89, BIRC7, GUCY2F, FGF8, RPL3L, TLDC2, NR4A2, PRR22, ITIH4, CSNK2A2IP,
XKR7, PCMTD1, PRG4, PGLYRP1, CACNG2, PRR19, OR2L2, SIM2, MSX1, NR1I2, CALCA, FCMR, AANAT, LOC114841035, SAXO4, CIMAP1B, LINC02798, MEIOSIN, SPACDR, VEGFD, GPAT3, GFUS, SLC7A10, LINGO3, HPR,
SNX22, FAM90A26, CEMP1, GIP, TOR4A, NIPSNAP3B, ROBO4, ADGRE5, SERPINA10, ZNF664, ATXN7L2, OSGIN1, SRL, LOC107986837, IFIT2, KLHL31, PCDHA9, PPP2R5A, ZNF436, COX7A1, RLBP1, OR2A7, PVRIG, KLK1, LTC4S,
SYNPO2L, KCNA3, HSD17B2, C17orf107, ME3, ANKRD62, CYS1, DNAJC28, TBXA2R, WNT4, TBC1D26, ENTPD3, TBC1D28, MAP1A, PCDHGA2, TMEM139, TCAP, SCN3A, TTBK1, C3orf62, GCOM1, BTNL9, MAP3K19, EFCAB9, ADAM7,
NLRC5, NMBR, GBX2, RNF112, CT55, TMED6, LMX1B, RHPN1, PPP1R27, PAGE4, DUSP26, MUC16, SEL1L2, ZGLP1, ARL13A, RBM24, ARL6IP1, PDCD1LG2, LRRC39, LY6G5C, ZNF835, OR4D1, PPEF2, PTPN7, LYPD5,
SLCO1C1, FCER1G, GABRG1, LAMP5, CLCA1, IGF2, PCDHA11, ADRA2A, FAM135A, PLA2G5, NLRP14, CHSY3, BCO1, ZPBP, JPH2, GPR26, CLPSL1, NIPAL4, EXT1, POTEG, SIGIRR, SEC62, SWAP70, PLS3, ZBTB3,
ULK2, SCX, FBLL1, USP16, VPS35L, ZSCAN9, FAM3C, NLRP12, NLE1, CHTOP, LIAS, ATP10A, DTNA, PPP1R17, CDKN1B, EEA1, HARBI1, PLXNA4, ZNF30, ZNF302, MAD2L1, FIBP, ZBTB7A, SULT4A1, CNTN4,
KIAA0825, ARHGEF2, MGAT4B, C19orf18, BRD7, HIPK3, PTPN21, KLF3, DFFA, ACSF3, ARLN, MTMR12, RNPS1, HNF4G, CREM, MEIOC, CHD3, MOB2, MGAT5, LSM12, STRN, MYL9, RHBDD2, IRX2, NAP1L5,
DUSP10, SHBG, DGKQ, ANKRD7, H2BC7, CFAP141, PTPRH, TUBA3D, ABCC8, NPY5R, EPHA5, HTRA3, TMED2, ATP5MK, SOX13, RNF141, CARD11, EPS8, EHMT1, WDFY2, UGCG, AP5Z1, DNAH3, FBXO8, PCED1A,
ACOT6, ZCWPW1, CDK15, SERINC3, SDHAF3, APOBEC3D, CBX7, CYB5R3, APCDD1, ATP1A4, FLNC, LRRC51, KCNN4, F3, DNAJC12, MACO1, ZNF565, BLOC1S4, MZF1, KIAA1143, HDAC1, PHF19, ODF2L, CNP, ALG5

Decreased expression (163):
HEATR4, ACOT11, TADA2B, LACTB2, GSDMB, SMIM10L2B, B3GNT5, SMARCA2, VPS39, SENP8, SLC9C1, ARHGAP27, KIAA0513, RAB3A, BCS1L, PRKG2, NBPF19, DUSP7, HLA-B, NLGN3, ASPNAT, ZSCAN12, STIL, ARHGAP12, SUOX,
POLD2, ILF2, ZFP42, HSPBP1, TSNARE1, RELB, SERAC1, STRIP2, LIX1L, HYPK, NAA80, DUSP15, SLC22A4, ZSCAN20, CD300A, COQ6, VAMP5, KNL1, IFT70B, H2BC12, CFAP90, TBX19, DPEP1, CFAP43, SLCO4A1,
GPR139, S1PR5, TMEM114, LDHAL6A, COL6A6, BAALC, PRB2, ZSCAN31, ZNF597, SPAG17, OVGP1, SLC5A2, TP73, SACK1B, ZNF572, CACNG4, NCR1, TRIM71, EFEMP2, MAOB, EVI2B, REEP1, CDC42EP5, RASL11B, OTUB2,
MPZL2, RASGEF1C, AARD, SSUH2, ARID5B, C11orf96, HDAC10, DXO, OR52A1, KLC3, SOD3, SLC13A5, MLIP, CEACAM19, C17orf58, RABL2A, CFAP161, SPATA24, MRPL12, LRP5, CRYM, BLOC1S5, RPS6KA6, TECR, HAUS3,
ZC3H7A, POLR3E, MARK2, KHK, GARIN5A, CALB1, KLF16, HDHD3, ELOVL5, DACH1, EXOG, PLEKHG6, NOTCH2NLA, CCDC102A, TCTA, FAM241A, ASNS, PIK3IP1, LIG4, ENOSF1, RAD1, SLC25A19, PLCG2, VCP, SLC45A4,
RRP36, DARS2, GATB, AGBL5, LSM2, ISOC1, BTRC, MT1H, ASPHD2, VPS26C, ZFYVE9, SNRPB2, GFER, STAT5B, MYL11, PTBP2, ATP10D, GCAT, TPGS2, JADE1, PIKFYVE, ZNF18, DDX20, TOM1, TNFRSF12A,
ZNF846, ID3, TOR1A, TOR3A, RNF8, GCNT2, PAQR3, PSMB8, ANK1, ING5, KIF3B, NDUFB10, ARHGEF12

Set: PXN
paxillin. This gene encodes a cytoskeletal protein involved in actin-membrane attachment at sites of cell adhesion to the extracellular matrix (focal adhesion). Alternatively spliced transcript variants encoding different isoforms have been described for this gene. These isoforms exhibit different expression pattern, and have different biochemical, as well as physiological properties (PMID:9054445). [provided by RefSeq, Aug 2011] (NCBI Entrez Gene Database, 5829)
